# Pemigatinib_A-427

Organism: Homo sapiens
Source: Harmonizome dataset Tahoe Therapeutics Tahoe 100M Perturbation Atlas
Set type: drug perturbation
Association: gene-drug perturbation associations by differential expression of gene following drug perturbation
Measurement: gene expression by RNA-seq

Pemigatinib perturbation in A-427 cell line (Tahoe Therapeutics)

Increased expression (100):
- SEMA3A (semaphorin 3A)
- NLGN1 (neuroligin 1)
- HMGA2 (high mobility group AT-hook 2)
- SCD (stearoyl-CoA desaturase)
- PDE4D (phosphodiesterase 4D)
- EHBP1 (EH domain binding protein 1)
- PITPNC1 (phosphatidylinositol transfer protein cytoplasmic 1)
- ZBTB20 (zinc finger and BTB domain containing 20)
- ERC1 (ELKS/RAB6-interacting/CAST family member 1)
- DPYD (dihydropyrimidine dehydrogenase)
- TBL1XR1 (TBL1X/Y related 1)
- INTS6 (integrator complex subunit 6)
- ZSWIM6 (zinc finger SWIM-type containing 6)
- VMP1 (vacuole membrane protein 1)
- ERO1A (endoplasmic reticulum oxidoreductase 1 alpha)
- ASPH (aspartate beta-hydroxylase)
- ANKRD12 (ankyrin repeat domain 12)
- SUPT3H (SPT3 homolog, SAGA and STAGA complex component)
- HERC4 (HECT and RLD domain containing E3 ubiquitin protein ligase 4)
- SEMA3C (semaphorin 3C)
- NFAT5 (nuclear factor of activated T cells 5)
- YAP1 (Yes1 associated transcriptional regulator)
- SLC7A11 (solute carrier family 7 member 11)
- TBC1D5 (TBC1 domain family member 5)
- PDGFC (platelet derived growth factor C)
- ZEB1 (zinc finger E-box binding homeobox 1)
- HSP90B1 (heat shock protein 90 beta family member 1)
- LRBA (LPS responsive beige-like anchor protein)
- RASAL2 (RAS protein activator like 2)
- ANKRD28 (ankyrin repeat domain 28)
- MED13L (mediator complex subunit 13L)
- IMMP2L (inner mitochondrial membrane peptidase subunit 2)
- EGLN3 (egl-9 family hypoxia inducible factor 3)
- PARD3 (par-3 family cell polarity regulator)
- USP34 (ubiquitin specific peptidase 34)
- ERBB4 (erb-b2 receptor tyrosine kinase 4)
- SMURF2 (SMAD specific E3 ubiquitin protein ligase 2)
- PRKCE (protein kinase C epsilon)
- KIAA1328 (KIAA1328)
- RHOA (ras homolog family member A)
- AGAP1 (ArfGAP with GTPase domain, ankyrin repeat and PH domain 1)
- METTL15 (methyltransferase 15, mitochondrial 12S rRNA N4-cytidine)
- MSI2 (musashi RNA binding protein 2)
- HDAC9 (histone deacetylase 9)
- EIF4A2 (eukaryotic translation initiation factor 4A2)
- CACNA2D1 (calcium voltage-gated channel auxiliary subunit alpha2delta 1)
- GCG (glucagon)
- SLC38A2 (solute carrier family 38 member 2)
- TPT1 (tumor protein, translationally-controlled 1)
- TMCC1 (transmembrane and coiled-coil domain family 1)
- ADAMTSL1 (ADAMTS like 1)
- SIK3 (SIK family kinase 3)
- VTI1A (vesicle transport through interaction with t-SNAREs 1A)
- NFIB (nuclear factor I B)
- TRAPPC9 (trafficking protein particle complex subunit 9)
- CAMKMT (calmodulin-lysine N-methyltransferase)
- TNRC18 (trinucleotide repeat containing 18)
- ANXA1 (annexin A1)
- ASAP1 (ArfGAP with SH3 domain, ankyrin repeat and PH domain 1)
- RABGAP1L (RAB GTPase activating protein 1 like)
- PHF21A (PHD finger protein 21A)
- CAMK2D (calcium/calmodulin dependent protein kinase II delta)
- NECTIN3 (nectin cell adhesion molecule 3)
- PCDH7 (protocadherin 7)
- ANKRD17 (ankyrin repeat domain 17)
- CALR (calreticulin)
- FER (FER tyrosine kinase)
- UAP1 (UDP-N-acetylglucosamine pyrophosphorylase 1)
- AKAP13 (A-kinase anchoring protein 13)
- CTNNA1 (catenin alpha 1)
- RERE (arginine-glutamic acid dipeptide repeats)
- AKT3 (AKT serine/threonine kinase 3)
- ELP4 (elongator acetyltransferase complex subunit 4)
- RCOR1 (REST corepressor 1)
- R3HDM2 (R3H domain containing 2)
- UBE2E2 (ubiquitin conjugating enzyme E2 E2)
- RPL13A (ribosomal protein L13a)
- TOP1 (DNA topoisomerase I)
- CSMD3 (CUB and Sushi multiple domains 3)
- WDFY3 (WD repeat and FYVE domain containing 3)
- CYSTM1 (cysteine rich transmembrane module containing 1)
- BCHE (butyrylcholinesterase)
- LPP (LIM domain containing preferred translocation partner in lipoma)
- ATP2C1 (ATPase secretory pathway Ca2+ transporting 1)
- BLTP1 (bridge-like lipid transfer protein family member 1)
- HSPA5 (heat shock protein family A (Hsp70) member 5)
- AHNAK (AHNAK nucleoprotein)
- TMEM108 (transmembrane protein 108)
- MICU3 (mitochondrial calcium uptake 3)
- ITGA2 (integrin subunit alpha 2)
- SIPA1L1 (signal induced proliferation associated 1 like 1)
- ARID2 (AT-rich interaction domain 2)
- LARP4B (La ribonucleoprotein 4B)
- EXOC4 (exocyst complex component 4)
- DSCAM (DS cell adhesion molecule)
- FHIT (fragile histidine triad diadenosine triphosphatase)
- PRELID2 (PRELI domain containing 2)
- ARHGEF3 (Rho guanine nucleotide exchange factor 3)
- MYO1D (myosin ID)
- EIF1 (eukaryotic translation initiation factor 1)

Decreased expression (100):
SMC4, MYL12B, TMSB10, CENPF, XPO1, NCOR1, ROBO2, MKI67, RPLP0, PHLDA1, CALM2, MATR3, TOP2A, MAP1B, KIF5B, PPP2R2A, NPM1, OXR1, RPS6, FTL, MDM2, CHD1, PDK4, SRSF11, PLK2,
ERRFI1, BIRC2, ADAM17, KLF6, SERPINB2, CEP95, DDX46, TASOR2, TMEM123, EIF4G1, SREK1, TENM3, PEG10, AREG, UHMK1, ECT2, PIK3CA, YBX1, MAP3K2, CKAP5, RBM25, SPTBN1, SNX13, TRA2A, RAB10,
WWOX, PUM2, FUS, ANKIB1, MGAT4C, CCT6A, RPL4, AFG3L2, NCKAP1, JAK1, RB1CC1, DDX17, POLR2A, KLHL24, HSPB1, ANXA2, CEP192, PPP2R5E, DHX36, RPS24, TPM3, PCNX1, ADGRG6, RBM27, FAT1,
HMGB2, YWHAE, CAMTA1, NPHP3, PSIP1, EEF1G, SGO2, CSE1L, PJA2, AFTPH, PRR11, GRB2, TBC1D15, CSNK1A1, BRWD3, MIS18BP1, DDB2, SPATS2, OLA1, EIF4G2, HMGA1, RACK1, CDK17, USP24, FMNL2
